Ixazomib citrate_BT-474
Homo sapiens, Harmonizome dataset Tahoe Therapeutics Tahoe 100M Perturbation Atlas

Ixazomib citrate perturbation in BT-474 cell line (Tahoe Therapeutics)

Set type: drug perturbation
Association: gene-drug perturbation associations by differential expression of gene following drug perturbation
Measurement: gene expression by RNA-seq

Increased expression (100):
- FTH1 (ferritin heavy chain 1)
- GPRC5A (G protein-coupled receptor class C group 5 member A)
- HMGCS1 (3-hydroxy-3-methylglutaryl-CoA synthase 1)
- CEMIP (cell migration inducing hyaluronidase 1)
- MT2A (metallothionein 2A)
- ACSS2 (acyl-CoA synthetase short chain family member 2)
- MUC6 (mucin 6, oligomeric mucus/gel-forming (gene/pseudogene))
- TSC22D2 (TSC22 domain family member 2)
- SERPINB3 (serpin family B member 3)
- ITGA2 (integrin subunit alpha 2)
- SERPINB4 (serpin family B member 4)
- ADARB1 (adenosine deaminase RNA specific B1)
- PHLDB2 (pleckstrin homology like domain family B member 2)
- EZR (ezrin)
- SDC4 (syndecan 4)
- TMEM45B (transmembrane protein 45B)
- RPS6KA3 (ribosomal protein S6 kinase A3)
- TMEM165 (transmembrane protein 165)
- S100A8 (S100 calcium binding protein A8)
- ELL2 (elongation factor for RNA polymerase II 2)
- IGFBP5 (insulin like growth factor binding protein 5)
- TAPBP (TAP binding protein)
- ITGA3 (integrin subunit alpha 3)
- CFB (complement factor B)
- CD55 (CD55 molecule (Cromer blood group))
- CALM1 (calmodulin 1)
- MYH9 (myosin heavy chain 9)
- SQLE (squalene epoxidase)
- RNF19A (ring finger protein 19A, RBR E3 ubiquitin protein ligase)
- S100A14 (S100 calcium binding protein A14)
- BASP1 (brain abundant membrane attached signal protein 1)
- SEMA3C (semaphorin 3C)
- APLP2 (amyloid beta precursor like protein 2)
- BNIP3L (BCL2 interacting protein 3 like)
- ELF3 (E74 like ETS transcription factor 3)
- MAP1B (microtubule associated protein 1B)
- ZFP36 (ZFP36 zinc finger CCCH-type)
- ZFP36L1 (ZFP36 like 1 zinc finger CCCH-type)
- CD59 (CD59 molecule (CD59 blood group))
- DOCK5 (dedicator of cytokinesis 5)
- ARHGAP29 (Rho GTPase activating protein 29)
- MSMO1 (methylsterol monooxygenase 1)
- ATP2B1 (ATPase plasma membrane Ca2+ transporting 1)
- MLPH (melanophilin)
- VEGFA (vascular endothelial growth factor A)
- BRD2 (bromodomain containing 2)
- PPP1R9B (protein phosphatase 1 regulatory subunit 9B)
- EGFR (epidermal growth factor receptor)
- ANXA5 (annexin A5)
- TOP6BL (TOP6B like initiator of meiotic double strand breaks)
- NR4A1 (nuclear receptor subfamily 4 group A member 1)
- ABHD17C (abhydrolase domain containing 17C, depalmitoylase)
- PDCD4 (programmed cell death 4)
- BHLHE40 (basic helix-loop-helix family member e40)
- KIF16B (kinesin family member 16B)
- TAB3 (TGF-beta activated kinase 1 (MAP3K7) binding protein 3)
- TOP2B (DNA topoisomerase II beta)
- SLK (STE20 like kinase)
- BIRC3 (baculoviral IAP repeat containing 3)
- FBXO32 (F-box protein 32)
- NDRG1 (N-myc downstream regulated 1)
- FDFT1 (farnesyl-diphosphate farnesyltransferase 1)
- SMAD3 (SMAD family member 3)
- INSIG1 (insulin induced gene 1)
- SOD2 (superoxide dismutase 2)
- GBP2 (guanylate binding protein 2)
- EIF2AK3 (eukaryotic translation initiation factor 2 alpha kinase 3)
- DSCAM (DS cell adhesion molecule)
- PDLIM5 (PDZ and LIM domain 5)
- AREG (amphiregulin)
- PTPRN2 (protein tyrosine phosphatase receptor type N2)
- TMBIM6 (transmembrane BAX inhibitor motif containing 6)
- PNRC1 (proline rich nuclear receptor coactivator 1)
- FRY (FRY microtubule binding protein)
- FAM13A (family with sequence similarity 13 member A)
- ESYT2 (extended synaptotagmin 2)
- CCNG2 (cyclin G2)
- NFKBIZ (NFKB inhibitor zeta)
- SAMD5 (sterile alpha motif domain containing 5)
- TNIK (TRAF2 and NCK interacting kinase)
- RND3 (Rho family GTPase 3)
- RBM12 (RNA binding motif protein 12)
- WASL (WASP like actin nucleation promoting factor)
- PPP1R15A (protein phosphatase 1 regulatory subunit 15A)
- SLC22A23 (solute carrier family 22 member 23)
- CNTNAP2 (contactin associated protein 2)
- SFTPA2 (surfactant protein A2)
- KDM7A (lysine demethylase 7A)
- IDI1 (isopentenyl-diphosphate delta isomerase 1)
- BCL9L (BCL9 like)
- ATP11B (ATPase phospholipid transporting 11B (putative))
- SECISBP2L (SECIS binding protein 2 like)
- STK17A (serine/threonine kinase 17a)
- ADM (adrenomedullin)
- ANKRD36C (ankyrin repeat domain 36C)
- NIBAN2 (niban apoptosis regulator 2)
- LMO7 (LIM domain 7)
- PDZD8 (PDZ domain containing 8)
- NCKAP1 (NCK associated protein 1)
- RAB6A (RAB6A, member RAS oncogene family)

Decreased expression (100):
- RPL19 (ribosomal protein L19)
- HSP90AA1 (heat shock protein 90 alpha family class A member 1)
- RPL23 (ribosomal protein L23)
- ZMYND8 (zinc finger MYND-type containing 8)
- CDK12 (cyclin dependent kinase 12)
- ACACA (acetyl-CoA carboxylase alpha)
- CATSPERB (catsper channel auxiliary subunit beta)
- PTK2 (protein tyrosine kinase 2)
- FBXL20 (F-box and leucine rich repeat protein 20)
- AGAP1 (ArfGAP with GTPase domain, ankyrin repeat and PH domain 1)
- THSD4 (thrombospondin type 1 domain containing 4)
- HSPD1 (heat shock protein family D (Hsp60) member 1)
- RARRES1 (retinoic acid receptor responder 1)
- TRPS1 (transcriptional repressor GATA binding 1)
- TBL1XR1 (TBL1X/Y related 1)
- PARP14 (poly(ADP-ribose) polymerase family member 14)
- PTPRK (protein tyrosine phosphatase receptor type K)
- LPP (LIM domain containing preferred translocation partner in lipoma)
- TRIO (trio Rho guanine nucleotide exchange factor)
- ACTG1 (actin gamma 1)
- PRRC2B (proline rich coiled-coil 2B)
- IFI6 (interferon alpha inducible protein 6)
- NCOA3 (nuclear receptor coactivator 3)
- ENAH (ENAH actin regulator)
- STAT1 (signal transducer and activator of transcription 1)
- TMEM123 (transmembrane protein 123)
- YWHAB (tyrosine 3-monooxygenase/tryptophan 5-monooxygenase activation protein beta)
- ITCH (itchy E3 ubiquitin protein ligase)
- NCOA6 (nuclear receptor coactivator 6)
- SP100 (SP100 nuclear body protein)
- DNAH14 (dynein axonemal heavy chain 14)
- SHANK2 (SH3 and multiple ankyrin repeat domains 2)
- PTMA (prothymosin alpha)
- DTNA (dystrobrevin alpha)
- STAU1 (staufen double-stranded RNA binding protein 1)
- LUC7L3 (LUC7 like 3 pre-mRNA splicing factor)
- GMDS (GDP-mannose 4,6-dehydratase)
- NEDD4L (NEDD4 like E3 ubiquitin protein ligase)
- RPL35A (ribosomal protein L35a)
- UBE2E2 (ubiquitin conjugating enzyme E2 E2)
- ARID4B (AT-rich interaction domain 4B)
- PATJ (PATJ crumbs cell polarity complex component)
- TRPC4AP (transient receptor potential cation channel subfamily C member 4 associated protein)
- LASP1 (LIM and SH3 protein 1)
- UBC (ubiquitin C)
- RAB22A (RAB22A, member RAS oncogene family)
- DENND1A (DENN domain containing 1A)
- PARD3 (par-3 family cell polarity regulator)
- CEP250 (centrosomal protein 250)
- RAB7A (RAB7A, member RAS oncogene family)
- EFNA5 (ephrin A5)
- PPP6R3 (protein phosphatase 6 regulatory subunit 3)
- PITPNC1 (phosphatidylinositol transfer protein cytoplasmic 1)
- MLLT6 (MLLT6, PHD finger containing)
- CREB5 (cAMP responsive element binding protein 5)
- NF1 (neurofibromin 1)
- ARIH1 (ariadne RBR E3 ubiquitin protein ligase 1)
- GAPDH (glyceraldehyde-3-phosphate dehydrogenase)
- TMSB4X (thymosin beta 4 X-linked)
- ZNF207 (zinc finger protein 207)
- JMJD1C (jumonji domain containing 1C)
- RPL37A (ribosomal protein L37a)
- RBM47 (RNA binding motif protein 47)
- CCND1 (cyclin D1)
- VCP (valosin containing protein)
- CUX1 (cut like homeobox 1)
- EIF2AK2 (eukaryotic translation initiation factor 2 alpha kinase 2)
- RPL12 (ribosomal protein L12)
- HSPH1 (heat shock protein family H (Hsp110) member 1)
- PBX1 (PBX homeobox 1)
- PLSCR1 (phospholipid scramblase 1)
- SAMD12 (sterile alpha motif domain containing 12)
- RABGAP1 (RAB GTPase activating protein 1)
- ZFAND3 (zinc finger AN1-type containing 3)
- LARGE1 (LARGE xylosyl- and glucuronyltransferase 1)
- SLC38A1 (solute carrier family 38 member 1)
- MIPOL1 (mirror-image polydactyly 1)
- MBD4 (methyl-CpG binding domain 4, DNA glycosylase)
- YWHAZ (tyrosine 3-monooxygenase/tryptophan 5-monooxygenase activation protein zeta)
- KIAA1217 (KIAA1217)
- HSP90AB1 (heat shock protein 90 alpha family class B member 1)
- MSI2 (musashi RNA binding protein 2)
- BAZ1A (bromodomain adjacent to zinc finger domain 1A)
- CLIP1 (CAP-Gly domain containing linker protein 1)
- ZNFX1 (zinc finger NFX1-type containing 1)
- TMSB10 (thymosin beta 10)
- SYNE2 (spectrin repeat containing nuclear envelope protein 2)
- HLA-C (major histocompatibility complex, class I, C)
- TBC1D8 (TBC1 domain family member 8)
- RPS24 (ribosomal protein S24)
- CSE1L (chromosome segregation 1 like)
- UQCC1 (ubiquinol-cytochrome c reductase complex assembly factor 1)
- EXOC4 (exocyst complex component 4)
- SBF2 (SET binding factor 2)
- PRRC2C (proline rich coiled-coil 2C)
- CTNNA1 (catenin alpha 1)
- TPT1 (tumor protein, translationally-controlled 1)
- IFIH1 (interferon induced with helicase C domain 1)
- EHMT1 (euchromatic histone lysine methyltransferase 1)
- RIMS2 (regulating synaptic membrane exocytosis 2)
